Gene set: IFNGR1
Species: Homo sapiens
Database: Harmonizome dataset LINCS L1000 CMAP CRISPR Knockout Consensus Signatures
Description: interferon gamma receptor 1. This gene (IFNGR1) encodes the ligand-binding chain (alpha) of the gamma interferon receptor. Human interferon-gamma receptor is a heterodimer of IFNGR1 and IFNGR2. A genetic variation in IFNGR1 is associated with susceptibility to Helicobacter pylori infection. In addition, defects in IFNGR1 are a cause of mendelian susceptibility to mycobacterial disease, also known as familial disseminated atypical mycobacterial infection. [provided by RefSeq, Jul 2008] (NCBI Entrez Gene Database, 3459)
Link: https://ncbi.nlm.nih.gov/gene/3459
Set type: gene perturbation
Association: gene-gene associations by differential expression of gene A following perturbation of gene B
Measurement: gene expression by L1000 assay

Increased expression (250):
GNAS, HSPA1A, FABP4, FGFR1, MGLL, PLIN2, NFATC3, DNAJA3, CEBPA, AMIGO2, ABAT, AMOTL2, SCGB1D2, ASPN, G0S2, CXCL14, SCGB2A1, CXCL12, ALB, MFAP5, CDC20, ADGRG2, SORL1, PPIF, SRPX,
MYBL1, C7, LAMB1, DKK1, LRRFIP1, FARP1, ARHGAP29, ACTN4, SLC43A3, COL10A1, THBS2, DYNLL1, SCGB2A2, TNS3, BGN, SOBP, ZNF281, DLK1, GNAI1, TIMP1, PEG3, MMP1, NR2F2, PDGFC, SFRP1,
PKD1P1, C14orf132, GALNT6, HTRA1, KANK1, DAAM1, NUAK1, OXTR, SMC1A, FHOD3, SLC7A1, KRT23, PLAAT3, CLTB, BCHE, AOX1, PTPN3, GPX7, COMP, FSTL1, ROBO1, RBMS1, TIMP3, ESR1, JADE3,
AZGP1, SLC39A14, LGALS3BP, FGF9, TNFRSF10B, EHD3, FXYD6, ZNF185, PROM1, FILIP1L, SGCE, PDLIM2, SCUBE2, SPOCK1, PEG10, CILP, GUSB, CTSD, NT5E, MPDZ, NPIPA1, ANXA9, SPARC, CCND3, ENPP1,
L1CAM, LAMP1, SLIT2, MPO, PRPF4, PDGFRA, PLXNA1, SEMA5A, ARID4A, MELK, SERPINA5, REEP1, MX2, BEX1, ADH1B, JAK1, COL11A1, PABPC4, WT1, NDE1, LPP, ADGRE5, PTGER3, MGRN1, IGFBP2,
LYPD1, PCP4, SCRIB, COLEC11, SAMD4A, PSMA7, TCTA, MYBL2, ARFGEF2, MSLN, KMT2A, PAH, THBS4, MXRA5, QPRT, TNS1, GRHPR, TNIP1, THBS3, ACAT2, SLC38A1, PTGIS, CDV3, BRD4, IRAK1,
MALT1, RFTN1, PNPLA3, FNBP1, ANPEP, ECM1, RAP2A, TFF3, TOB1, BCAR3, UBA1, NCAM1, CLDN3, SLCO4A1, GLB1L2, FABP1, PLEK, SEMA3C, LRP8, OSBPL10, CLIC5, LCAT, MT1H, PLCL1, CUEDC1,
IFRD2, CCNA2, PDZK1, GOLGA8H, ELK3, IFI27, PITX3, BST2, APOD, EPHA2, SEC62, IGSF3, NR2F6, TGFA, DPT, FDPS, FBLN2, HOXB6, MT2A, SLC75A1, PAPSS2, SKIC2, KLK11, FAM120A, CST1,
GLS, USP22, DMTF1, ASS1, VARS1, CTDSPL, EIF6, LMO2, LAMP5, TP53, CTSA, FUS, ALDH8A1, COL2A1, NHS, PRSS8, SLIT1, BICC1, LPIN1, EPS8L1, CDH11, FBP1, GREM1, ANGPTL2, SP100,
LGALS13, XPO6, RAB29, SUZ12, DPYSL3, ABTB2, TUFM, RRP12, INAVA, PDLIM5, RGS5, ETV5, PHLDA1, PLOD3, TMBIM6, NBEAL2, CR2, MBD1, IPO13, DDAH1, ITIH5, ERLIN1, RBM26, PNN, IL17RB

Decreased expression (249):
SSBP2 MAP7 ARPP19 RARRES1 OXA1L COG5 GJA1 STEAP1 ALOX5 PI3 LTF TSPAN6 LY96 AMD1 MAP3K5 AKR1B10 JCHAIN CHEK2 GALNT7 COMMD3 TMEM106B COMMD10 TCIM CASP1 WFDC2
CSTA SHTN1 NRN1 SOD2 RGCC MMP12 CSRP3 CTSS CD59 SSX1 ASNS CD2 IDO1 KYNU TMEM168 TPD52L1 NUSAP1 NELL2 CXCL9 CXCL11 ENO2 CXCL13 PGGHG FCGBP F2RL1
ITM2A TRIB2 NAMPT CLCN3 RANBP1 RBM3 RNF167 PLA2G2A CLEC2B CD69 ADH5 AKAP7 ADAM10 ADAMTS1 KCNJ2 RBX1 CASP10 PGD CLDN7 ACP3 TRAPPC3 MED21 BCAP29 GBP2 LGALS2
NREP SLC2A3 EVI2A GOLT1B HIC2 APEX1 SDHAF3 FIS1 MOCOS PLSCR3 CDC42 MAPK1 RPS5 CHI3L1 S100A9 CXCL5 HLA-DMB DEPP1 IGSF6 PSMD10 CCNA1 RNASE6 RCHY1 TAGLN2 MAP2K6
SLC7A7 MRPL40 GLUL FBXO3 CXCL10 ALOX5AP MAX GPM6B KRT13 GZMA NTS EIF1AY CXCL8 ATP6V1D DNAJB9 PIR RBBP4 SPTSSA GIMAP4 RSL24D1 REEP5 RMND1 CD14 BET1 CCR2
NIPSNAP2 ATG5 GDI2 PTPRZ1 SLA MANEA DAZAP2 TLR1 ATP6V1E1 AP1S1 JARID2 AQP4 CRIPT TMEM135 SNX10 KRT17 FABP7 SRP72 GCLC PDE4D RAD23B GLCE SERPINI1 SLPI AKR1C3
YWHAH EDEM3 PTP4A1 TAF9B TBL1XR1 TOMM22 SLC38A6 GIMAP5 DCK UQCRC2 GTPBP8 NECAP1 WDR70 TMEM126B TXNDC15 CD86 SOX15 ANG ABCG2 SSR1 ARHGEF3 IKBKE NMD3 ALDH1A1 GRIA2
GIMAP6 GBP1 NPC2 STAM DRG1 GALC COPS4 GALNT12 TMEM165 SCAMP1 PEX2 RAB40B NKX3-1 ZNF226 KDM5D SVIL FGL2 MED6 ESRP1 SGPP1 CA11 POT1 CYBB CASP4 SLC6A8
PDP1 PBXIP1 CAPZA2 SLC4A4 FAM107A ADAMDEC1 SKIC8 S100B MALL CCNB2 CERT1 FGF13 PTGS2 DRC9 EAPP LAPTM5 MCL1 RESF1 SIAH1 STAC SAMHD1 PLBD1 CLEC4A LMBRD1 ITGAE
SUMO3 KRAS COPS7A NQO1 B3GNT2 TMOD1 PEX7 HIPK3 CD55 CHPT1 IL2RG EPHA4 NMB CLEC7A PRKAG1 MYCL NDUFA5 OGFOD3 CD27 UTP18 GPR65 C5orf22 MAGEA3 CLEC5A
